Organism: Homo sapiens
Source: ChEA3 benchmark signatures
Content: genes that go down after a single transcription factor is knocked out, knocked down or overexpressed (GEO study)

Genes (237):
RPL7, DHCR7, RHOC, LDHA, RAB7A, RND3, LDHB, TM4SF1, RPL41, RPL11, CCT5, IER3, EIF4A1, TRIM25, ANXA1, APLP2, MAPKAPK3, CLDN4, CD24, RPS20, LAMP1, TFPI2, TARS1, PHLDA1, RPS18,
FHL2, TRIB3, RPL19, MT-ND3, ADAR, CAPG, EIF1, MT-CO3, LAPTM4B, RPS11, FN1, IFITM3, NACA, KAZN, ADGRG1, PKM, PRDX5, CD70, RPLP1, NAMPT, COL6A2, RPL32, POR, BSG, YWHAB,
RPS27A, CTSD, CLIC1, TM4SF18, RPL18A, SLC20A1, RPLP2, TPT1, OCIAD2, WARS1, CAPN2, VCAM1, GLB1, MT-ATP6, PPIF, IFI16, B2M, SEL1L3, SREBF1, PYGB, COL18A1, ALDH1A1, SLC3A2, S100A11, TIMP2,
AMIGO2, SLC22A5, CTNNA1, TNC, CYP1B1, SPHK1, NME2, PCBP1, GDF15, HSP90AA1, THBS1, RTN4, SLC39A1, S100A10, LAMB1, FDFT1, LITAF, RPS6, UBA52, LPXN, WSCD1, ACSL3, TXN, AP2M1, DHCR24,
PAX8, MT-ND1, CLMP, UCHL1, AKR1B1, TSPO, ATP6V0E1, RNASEK, RPL14, ITM2B, AK5, ISG15, KLF6, MAL2, NPM1, FTH1, CDCP1, LPIN1, RPL30, HM13, LTBR, HNRNPK, MELTF, HKDC1, RPL9P8,
RPS25, ANXA4, TMSB10, KRT19, GRN, ACTB, MKNK2, EEF1G, LAMB3, SLC35F6, PRDX1, EEIG1, SH3BGRL3, S100A6, COL6A1, RPS19, GAPDH, SQSTM1, RPL38, CD63, JAK1, GNPDA1, LGALS3BP, RPS10, TSC22D1,
PGAM4, RPL27A, NEFL, SNTB1, RPL39, RACK1, SQLE, RPL8, PRR13, LSS, JCAD, PPIA, STAT1, VDAC1, NIBAN2, RPS29, SPOCK1, HNRNPC, CLDN1, CDH13, ANPEP, ARPC1B, SDCBP, HSPA5, ENO1,
CTSB, STOM, RHOF, DPYSL3, RPS13, MT2A, BCAP31, LAMC2, IDH1, TAGLN2, MMP14, CTSA, TNFSF9, INSIG1, UBB, ACLY, CFL1, RPS3, FTL, HMGA1, CITED2, HSPB1, PTPRA, RPL27, GRINA,
PFN1, MT-CYB, TRL-AAG2-1, TMBIM6, NRP1, HSPA8, LASP1, RPL29, CYBA, KRT8, RNASE1, MGST1, RPS4X, TNFRSF1A, RNF187, ITGB3, CDH6, CSF1, MVP, CDKN1A, UGT1A6, TMSB4X, YWHAZ, PHC2, RPL37A,
CTNNB1, EEF1A2, GNG11, FADS2, EREG, ATP6V1H, MT-CO2, SLC37A2, TUBA1C, SPINT2, ANXA2, HLA-A

Experiment: HIF1A OE 786O HUMAN GSE67237 RNASEQ DOWN
